Gene list: CIITA
Organism: Homo sapiens
Source: Harmonizome dataset CM4AI KOLF21J CRISPRi Gene Perturbation Atlas
Set type: gene perturbation
Association: gene-gene perturbation associations by differential expression of gene A following perturbation of gene B
Measurement: gene expression by RNA-seq
class II, major histocompatibility complex, transactivator. This gene encodes a protein with an acidic transcriptional activation domain, 4 LRRs (leucine-rich repeats) and a GTP binding domain. The protein is located in the nucleus and acts as a positive regulator of class II major histocompatibility complex gene transcription, and is referred to as the "master control factor" for the expression of these genes. The protein also binds GTP and uses GTP binding to facilitate its own transport into the nucleus. Once in the nucleus it does not bind DNA but rather uses an intrinsic acetyltransferase (AT) activity to act in a coactivator-like fashion. Mutations in this gene have been associated with bare lymphocyte syndrome type II (also known as hereditary MHC class II deficiency or HLA class II-deficient combined immunodeficiency), increased susceptibility to rheumatoid arthritis, multiple sclerosis, and possibly myocardial infarction. Several transcript variants encoding different isoforms have been found for this gene. [provided by RefSeq, Nov 2013] (NCBI Entrez Gene Database, 4261)

Increased expression (244):
MEP1A, PDIA2, TBX18, AFM, HBA1, FETUB, TUBB1, SLC30A2, TNIP3, TRIM77, UNC45B, OTUD6A, TRIM15, TMEM176A, TPBGL, GJA3, OR5P3, COL20A1, MYBPHL, CSRP3, NAPSA, CARD18, GPR52, SERPINA10, ASPDH,
FAM221B, TDRD9, ATOH1, TRPC5OS, MPO, PRDM16, PTGS2, TMC2, SPACA5, LOC105378220, ITIH2, CHRNA10, STAP1, ATOH8, LRRC61, OR1L8, MS4A18, SPNS2, CELA1, CD68, CPB2, F2, OC90, S100A2, PNOC,
NPIPA8, ARSH, SLC22A11, LOC124901449, H3-5, DEFB108B, ERVW-1, ELFN2, GIPC3, HAO2, PCDHGA9, ST6GALNAC1, CAPN9, CCER2, SPI1, FYB1, HTD2, CATSPERH, SAXO5, DPEP2NB, CTXND1, AKAIN1, ELOA2, DIPK1C, CFAP141,
MARCHF10, CCN5, MARCHF5, MLN, C20orf202, TLR9, LRIT3, MSX1, CD79A, ANXA10, OLAH, CLIP4, CLDN9, LTBP2, PCDHB11, RLBP1, SLC9A4, C1QTNF1, ASB5, SRPK3, FAM228A, MS4A5, PXDC1, BEST3, FGFBP1,
STARD6, SAA1, FAM186A, KCNT1, PVRIG, CIDEA, HPX, MEFV, PAGE2, MAMLD1, FAM209A, PCDHGA2, COMP, SEC14L3, HOPX, WFDC8, GBX2, GABRD, CRYBB3, DYTN, CCDC158, GFI1B, KCNK7, ZNF132, DQX1,
OR2V2, P2RX3, P2RX1, KLK12, FKBP1C, SLC17A2, ZPBP, SRD5A2, FCER1G, VMO1, CALM3, CFP, PHOX2A, PLA2G2E, SLC25A37, COL6A5, KIAA1210, STMN4, EPGN, CATIP, FGG, ITGB2, RBM24, HSD11B1, CHST5,
OR1B1, ADGRF5, SCN3A, SYTL4, GALNT15, WFDC13, CD8A, CETP, IRX5, AMIGO3, TGM4, NPC1L1, OR6B1, DDX4, ABCA13, RHOJ, SLITRK6, RP1, DDX53, STOML3, ACRBP, CYP4B1, KMO, IL33, PADI1,
SNAI2, GREM1, GLT6D1, ITGA10, PNLIPRP2, KIAA1549, PIK3IP1, ZFP57, DENND2C, ATXN7L1, ISYNA1, ABL2, SLC22A8, KCNK15, TNFRSF18, TRIM74, CCDC88B, BFAR, DUT, SEL1L3, PSMD5, PKP1, GOLGA8H, GADL1, PBXIP1,
SHLD2, HAUS2, TSPYL5, CRTC3, UQCC4, RBPMS, PODXL, MYH15, ACKR3, SCX, RAB38, UBE2Q2, GNAQ, DCP2, PPP2R5A, TP53AIP1, LAMP3, S100PBP, ALG5, NTPCR, CIPC, MAP4K2, ACO2, KATNAL2, GPR176,
BICD1, OTX2, CKAP4, C1QL1, GPRASP3, NADSYN1, RGS7, OSBPL2, ZBTB41, DEPTOR, SNF8, FSD1L, RCBTB1, RTL10, DDX59, ZNF362, ARHGEF26, SNX22, DENND6A

Decreased expression (119):
FMO5, NRROS, MAGOH, WLS, KAT8, VSTM5, MOGAT1, IFIT2, SRPRB, EOLA1, KLF5, EBF3, ABCC9, LYNX1, NRGN, ETNPPL, MAFA, C11orf91, ABHD1, ACSM1, KYNU, OVCH1, ABCA4, CIITA, SH2D6,
MYOCOS, ADCY4, CXCR4, INSL3, MYOT, TMEM31, FER1L6, RNF17, SLC17A8, DRICH1, CCNB3, DCAF4L1, PTX3, KCNN4, LOC124900192, PLEK2, EIF4E1B, ERGIC2, ITM2B, KLHL3, EIF1B, TTC7B, UBAP2, GABRA2, TRUB2,
STAB2, HSP90AB1, GGPS1, SERF1A, IFI16, RHOV, ATF6, INPP5J, NFATC1, P2RY11, LETM2, MIER2, CADM3, DDX50, RPL38, RECQL4, CYSTM1, TSG101, TMPRSS11E, ATAD1, TM2D1, ZNHIT3, CDK5, CAPZA1, MINDY3,
SFPQ, EIF5B, CDH12, FAM117A, CAT, SH2D4A, ACP1, PRPH2, ANKRD37, TSR2, RGN, SPMIP5, NCK2, STARD8, TMT1B, SLC25A30, IBTK, NMT2, DMC1, PPFIA3, DHRS4L2, OTUD4, INPP5B, TNFRSF10C, FADS2,
MYPOP, CLN8, ASB18, SLC35F6, ANKS1A, QTMAN, CASP8, MRGBP, PRPS1, TSFM, RPS6KA4, RPL35, CHCHD7, STRIT1, PROSER1, BICDL2, PGLS, ARMC6, DNM1L
